Gene set: CPC006 HT29 6H-7b-cis-10.0
Species: Homo sapiens
Database: Enrichr library LINCS L1000 Chem Pert
Set type: genes differentially expressed after treatment with a drug or compound
Resource: https://clue.io/

Up-regulated or higher (59):
- AASS (aminoadipate-semialdehyde synthase)
- ACTL6B (actin like 6B)
- AKAP8L (A-kinase anchoring protein 8 like)
- AKIRIN2-AS1
- AKR1A1 (aldo-keto reductase family 1 member A1)
- ALDOB (aldolase, fructose-bisphosphate B)
- AMT (aminomethyltransferase)
- AMZ2 (archaelysin family metallopeptidase 2)
- ANKRD12 (ankyrin repeat domain 12)
- AVP (arginine vasopressin)
- B3GALT1 (beta-1,3-galactosyltransferase 1)
- BNC2 (basonuclin zinc finger protein 2)
- C11ORF48
- C2orf68 (chromosome 2 open reading frame 68)
- C6orf62 (chromosome 6 open reading frame 62)
- CACFD1 (calcium channel flower domain containing 1)
- CASKIN2 (CASK interacting protein 2)
- CCKAR (cholecystokinin A receptor)
- CCL5 (C-C motif chemokine ligand 5)
- CCR3 (C-C motif chemokine receptor 3)
- CD81 (CD81 molecule)
- CDC45 (cell division cycle 45)
- CDHR1 (cadherin related family member 1)
- CEP97 (centrosomal protein 97)
- CLN3 (CLN3 lysosomal/endosomal transmembrane protein, battenin)
- CREB1 (cAMP responsive element binding protein 1)
- CTTN (cortactin)
- DICER1 (dicer 1, ribonuclease III)
- DMAC2L (distal membrane arm assembly component 2 like)
- DNAI2 (dynein axonemal intermediate chain 2)
- DSG2 (desmoglein 2)
- EHMT1 (euchromatic histone lysine methyltransferase 1)
- ELAVL1 (ELAV like RNA binding protein 1)
- EP300 (EP300 lysine acetyltransferase)
- ERGIC3 (ERGIC and golgi 3)
- ERLIN1 (ER lipid raft associated 1)
- FBL (fibrillarin rRNA 2'-O-methyltransferase)
- FKBP15 (FKBP prolyl isomerase family member 15)
- FN1 (fibronectin 1)
- GPER1 (G protein-coupled estrogen receptor 1)
- HLTF (helicase like transcription factor)
- HSP90B1 (heat shock protein 90 beta family member 1)
- HSPH1 (heat shock protein family H (Hsp110) member 1)
- ICAM3 (intercellular adhesion molecule 3)
- JPT2 (Jupiter microtubule associated homolog 2)
- LOXL1 (lysyl oxidase like 1)
- LYRM1 (LYR motif containing 1)
- MBNL2 (muscleblind like splicing regulator 2)
- MELK (maternal embryonic leucine zipper kinase)
- PKP3 (plakophilin 3)
- PMM2 (phosphomannomutase 2)
- POLD4 (DNA polymerase delta 4, accessory subunit)
- PROS1 (protein S)
- PSME4 (proteasome activator subunit 4)
- PTK2B (protein tyrosine kinase 2 beta)
- RHOV (ras homolog family member V)
- SPACA9 (sperm acrosome associated 9)
- SYNGR3 (synaptogyrin 3)
- TMEM258 (transmembrane protein 258)

Down-regulated or lower (13):
- TMEM132A (transmembrane protein 132A)
- HOOK1 (hook microtubule tethering protein 1)
- BZW1 (basic leucine zipper and W2 domains 1)
- AURKA (aurora kinase A)
- LDAH (lipid droplet associated hydrolase)
- COPS7B (COP9 signalosome subunit 7B)
- PSMG1 (proteasome assembly chaperone 1)
- NR4A2 (nuclear receptor subfamily 4 group A member 2)
- ATP2B3 (ATPase plasma membrane Ca2+ transporting 3)
- PRR16 (proline rich 16)
- COPB2 (coat protein complex I subunit beta 2)
- CCNH (cyclin H)
- HLA-DRA (major histocompatibility complex, class II, DR alpha)
